Organism: Homo sapiens
Source: Harmonizome dataset LINCS L1000 CMAP CRISPR Knockout Consensus Signatures
Set type: gene perturbation
Association: gene-gene associations by differential expression of gene A following perturbation of gene B
Measurement: gene expression by L1000 assay

Increased expression (250):
PAN2, ERBB3, IARS2, GPER1, ARPP19, TSPAN4, STAG3, SAMSN1, CXCL14, TSPYL5, AKR7A2, STK10, DMXL2, CANT1, PPP1R7, HMGA1, MS4A1, CHST15, C1orf115, CTSH, ZWINT, CXCL9, CYP1B1, HLA-DQA1, PCNA,
LSM5, PCP4, CHI3L1, TMSB15A, PPP3CA, WFDC2, IDE, ACADM, EPCAM, MXRA5, C2CD5, GALNT6, PCGF2, TBC1D9, CYP26B1, WBP1L, KMO, FKBP1B, ITGB1BP1, MRPS16, INHBB, NVL, CHN2, KRT7, POSTN,
GINS1, MYL6B, PDGFC, HSPA12A, EGR2, EGF, TRIM8, ASS1, LCK, OBSL1, PAK6, AQP9, AP1G2, KIF20A, ACVR2A, GRB14, KDM5D, CHMP4A, AGL, MT1F, CYFIP2, MAMLD1, IPO13, DFFB, MT2A,
SSBP2, PECR, CHODL, STEAP1, DEGS1, DNM3, NCF2, SMYD2, CPB1, HAL, SIDT2, ARG2, SHTN1, ARHGAP32, LPXN, RPS6KC1, CDC25B, ZNF331, SLC35E2B, ABHD6, SLC38A2, TMPRSS4, ICAM2, MTARC1, GABBR1,
TMEM176B, HPCAL1, PTGER3, ANPEP, NAXD, RRAS2, INPP5A, PTPRC, IGFBP5, PBX3, FBP1, SCNN1A, TFEB, PCCA, COG2, SLC5A6, CDC42EP3, TBC1D16, NSL1, THY1, SCG5, GTF2E1, AZGP1, ROCK2, PDE4A,
ITGAE, APMAP, MX2, OSBPL8, SLC23A2, DHCR24, ISYNA1, PLEKHB1, RAB13, FOXM1, UBR4, MTHFD1, NEDD8, S100A4, CD52, SIGIRR, CAPG, TARBP2, DTX4, ALOX5, VPS51, CXCL12, PHTF2, L1CAM, PHKG2,
WT1, AGO3, SPINT2, PPP1R10, EVI2A, BANK1, HOMER3, TRMT112, ARID1A, H2BC21, IFI30, MEPCE, FAM234B, EHD1, DMXL1, MT1G, BSCL2, CD40, IRS1, PTPRN2, C3AR1, C11orf71, FKBP3, OSBPL3, INTS6,
CRNKL1, COL3A1, PTEN, ATF3, MON2, CDC42BPA, LUM, TBC1D15, IDH3B, RGS1, ADRA2A, BTK, PPM1H, ISG15, FHOD1, COASY, CALB1, HMGB2, CPE, KCNS3, SMUG1, PER3, ZDHHC4, HADHA, ASRGL1,
IFNAR1, PLEK, COL7A1, PHYH, S100B, IFIT1, AVL9, NR2F6, FGR, RAPSN, PLA2G12A, BCL2A1, MARCKSL1, ATP1A1, MSLN, ACADVL, RPS4Y1, KIAA0513, SGPP1, ACP5, MAD1L1, KCNJ2, TM7SF2, CDS2, CMTR1,
DLEU1, PLXNC1, CXCL13, FEN1, CCL19, HOMER2, MCM6, MYBL2, COBL, GDPD5, CBS, HPGD, LGALS3BP, ADAMDEC1, FCHSD2, TMEM223, EPHB2, NLRP2, ETV1, RRBP1, APOBEC3B, PTGES, HS2ST1, TESC, CBX5

Decreased expression (250):
E2F2, IKZF1, CXCL8, IL1B, EIF5A, CASP2, CNN3, AKR1C3, CEBPA, TNFAIP2, S100A7, ANXA1, ST6GALNAC2, ID4, XIC, KRT13, KDM3A, GJA1, STAT3, KRT20, PRDX2, SPINK1, PERP, SPRR3, ADM,
CEACAM5, ELANE, GNA11, TNFSF10, EIF2S3, DSG3, NDRG1, MXI1, TMPRSS11E, TGFBR2, TUBB6, CXCL2, TM4SF1, IL1A, PRTN3, RBM34, SCGB2A1, AKR1B10, MAP7, FSTL1, TNIP1, AQP1, KRT5, ACTB, TUBB2A,
CCNG1, TENT5A, TBL1XR1, LITAF, FABP1, CEACAM7, GLIPR1, CCL20, BPGM, CASP10, TGFBI, CEACAM1, MYBPC1, HEPH, PHACTR2, HMOX1, SCGB1A1, CSF2, GPC3, IFNGR1, SLC26A3, NPTX2, MPO, SOD2, PITX3,
RIOK3, CAVIN1, ID3, CXCL5, FGFBP1, EDNRB, CD34, ICAM1, HSPB8, KRT14, COG5, SI, RASA4, TXNIP, CRYAB, GATA6, FXYD3, LTF, SPON1, POLR2I, STAP2, ACTG2, DEPP1, SERPINB5, CTSB,
CAVIN2, MYLK, SERPINA3, CD99, MN1, CSRP2, PSAT1, EDN3, PIGR, TGFBR3, AZU1, IL20RA, WNT5A, YES1, IL6R, TAL1, ZFP36L2, NAMPT, DYNC1LI2, GUSBP3, FOXF2, ITGA8, MFAP4, WWTR1, TPPP3,
ECM1, UPK1A, GYPC, PELI1, ITGA6, NPC2, MCAM, IL18, TRIM16, CARMIL1, PI3, GPX1, RBM3, MRPS2, SPTBN1, SCP2, SLC14A1, TFPI, HLA-B, HSD17B2, DDX10, QPCT, CAPNS1, RNASET2, NFATC4,
EIF5, TOMM22, SPP1, B2M, PLAGL1, GDE1, STOM, APOC3, UBB, PLTP, BHLHE41, APOA1, TRAF3IP2, PITX1, PSAP, ACLY, IL6, SLIT2, RGS5, CASP1, NPIPB3, KBTBD11, CRCT1, TFF1, PRKD3,
BMP2, SNCA, TPGS2, GAS6, CCND2, COL4A2, RBBP5, MALL, DIO2, COL21A1, RND3, GSN, VPREB1, TBX3, AQP4, KRT15, GBP2, IL13RA2, SELE, ZNF586, CXCL1, RTN4, SSR4, CLIP3, KIF5B,
IRF1, GLTP, APOB, SERPINE2, UBE2M, CAV2, PLAU, PLPP3, EFNA1, PLS1, AGR2, AREG, MYB, SERPINB2, CTTN, FNDC3B, POLR2J2, HMGCS1, DLX5, FABP4, LAMB1, RBM38, CANX, YIPF5, ENC1,
TNFAIP3, ZYX, MAN2A1, ELOB, SLC6A15, DEPTOR, CLCA4, HBE1, AKIRIN1, KRT17, EPHA3, HTR2B, NDNF, REEP5, CLDN15, ERAP2, TGM3, FAXDC2, RPS5, OAZ1, RNF11, CLCA2, DDX42, CD55, ISG20

Gene set: CHEK2
checkpoint kinase 2. In response to DNA damage and replication blocks, cell cycle progression is halted through the control of critical cell cycle regulators. The protein encoded by this gene is a cell cycle checkpoint regulator and putative tumor suppressor. It contains a forkhead-associated protein interaction domain essential for activation in response to DNA damage and is rapidly phosphorylated in response to replication blocks and DNA damage. When activated, the encoded protein is known to inhibit CDC25C phosphatase, preventing entry into mitosis, and has been shown to stabilize the tumor suppressor protein p53, leading to cell cycle arrest in G1. In addition, this protein interacts with and phosphorylates BRCA1, allowing BRCA1 to restore survival after DNA damage. Mutations in this gene have been linked with Li-Fraumeni syndrome, a highly penetrant familial cancer phenotype usually associated with inherited mutations in TP53. Also, mutations in this gene are thought to confer a predisposition to sarcomas, breast cancer, and brain tumors. This nuclear protein is a member of the CDS1 subfamily of serine/threonine protein kinases. Several transcript variants encoding different isoforms have been found for this gene. [provided by RefSeq, Apr 2012] (NCBI Entrez Gene Database, 11200)
Link: https://ncbi.nlm.nih.gov/gene/11200
